Altered Programming Links Colon GSE57533 1
Mus musculus, Enrichr library RNAseq Automatic GEO Signatures Mouse

Study: GSE57533
Set type: genes differentially expressed between conditions of a GEO RNA-seq study

Up-regulated or higher (250):
1700020L24Rik, Acot12, Adm, Ak4, Akt3, Aplp1, Apol7a, Arg2, Arhgap40, Arid3a, Art2a, B3gnt6, B4galt6, Bst2, C1galt1, C2, Ca12, Camk2n1, Capg, Cass4, Ccl9, Cd14, Cd274, Cd300lb, Cdk17,
Cdkn2a, Ckb, Clca4b, Cldn18, Cldn4, Clec2f, Clec4d, Clic4, Clu, Cmpk2, Col4a1, Col4a2, Crem, Csf3r, Csprs, Cttnbp2nl, Cxcl16, Cyba, Cystm1, Dcstamp, Defa-ps6, Defa17, Defa20, Defa21, Defa22,
Defa23, Defa24, Defa3, Defa30, Defa32, Defa33, Defa34, Defa37, Defa41, Defa43, Defa5, Dhrs9, Dhx58, Dipk1a, Dtx3l, Duox2, Duoxa2, Dusp6, E2f2, Eif4e3, Eif5b, Epop, Ermp1, Erp27, Eya2,
Fam3c, Fcho1, Fer1l4, Ffar4, Fgd6, Fgf3, Flna, Foxc2, Fyb2, Gata3, Gata5, Gbp3, Gbp6, Gbp7, Gch1, Gcnt3, Gkn3, Gm12185, Gm12250, Gm14137, Gm4841, Gm5431, Grk3, H2-D1, H2-K1,
H2-Q4, H2-Q6, Heg1, Hoxa9, Hs3st1, Id2, Ier3, Ier5, Ifi35, Ifi44, Ifi47, Ifit1, Ifit1bl1, Ifit1bl2, Ifit2, Ifit3, Ifit3b, Ighv1-15, Ighv1-18, Ighv1-4, Ighv1-74, Ighv1-82, Ighv2-3, Igkv14-100, Igkv4-53,
Igkv4-59, Igkv4-61, Igtp, Iigp1, Il1rn, Il4ra, Irf7, Irgm1, Irgm2, Isg15, Itgav, Itgb6, Khdc1a, Krt13, Krt17, Lgals3bp, Lgals9, Lgr6, Lrrc4, Ly6e, Lysmd2, Map7d1, Marcksl1, Lpcat4, Mdfi,
Mmp10, Mrgpra2b, Msln, Mt4, Mx2, Myl7, N4bp1, Ncoa7, Nfkbia, Nfkbiz, Nlrc5, Nos2, Oas2, Oas3, Oasl1, Oasl2, Onecut2, Osmr, Parp14, Parp9, Pde4b, Pdk4, Pdlim7, Phf11d, Plaur,
Plek2, Plet1, Pmepa1, Prdm1, Prex1, Prom1, Prom2, Psapl1, Psmb9, Ptpn12, Ptpro, Rab44, Rbms1, Rbpms, Rdh10, Rigi, Rnf128, Rnf213, Rnf24, Rras, Rsad2, Rtp4, Samd9l, Sat1, Scarb2,
Scgb2b20, Serpinb11, Sh3kbp1, Sirpb1b, Skil, Slamf9, Slc16a3, Slc25a45, Slfn2, Slfn4, Slfn5, Slpi, Smox, Socs1, Socs3, Sppl2a, Sprr1a, Sptssb, St3gal1, Stat1, Stat2, Steap4, Stfa2l1, Stxbp1, Syt16,
Tacstd2, Tap1, Tap2, Tdrd9, Tgtp2, Tlr2, Tmcc3, Tmem212, Tmem229b, Tnf, Tnfrsf1b, Trim15, Trim25, Trim30a, Trim40, Ubd, Ube2l6, Usp18, Wfdc18, Xaf1, Zbp1, Zc3hav1, Zcchc2, Zfand5, Zmynd15

Down-regulated or lower (250):
5033404E19Rik, 9430038I01Rik, A430033K04Rik, Abcc6, Abi3, Acaa2, Adcy6, Adi1, AF529169, Afap1l2, Agfg2, Ahcy, Ahnak2, Akr1b1, Aldh1b1, Aldh6a1, Als2, Amdhd2, Ankrd40cl, Aqp1, Arhgef19, Armc9, Asb16, BC026585, BC051019,
Bcat2, Best4-ps, Bex4, Cachd1, Cacna1a, Camk1d, Capn13, Capsl, Cc2d2a, Ccdc116, Ccdc32, Ccs, Cd200l1, Celf4, Cers4, Cfap20dc, Chchd7, Chst5, Cimap1b, Cipc, Cndp2, Col20a1, Coq10a, Coq8a, Coq9,
Cpn2, Cracdl, Csad, Cyp2c23, Cyp2d10, Cyp2d12, Cyp2d40, Cyp2d41-ps, D630039A03Rik, Dbp, Dcp1b, Dcps, Defb45, Dmac2, Dpyd, Dqx1, Echdc3, Eci1, Elfn2, Epb41l3, Ephx2, Fahd1, Fam161a, Fgfbp1, Foxp2,
Foxred2, Gal3st1, Galnt17, Ganc, Gatd3a, Gatm, Gjb5, Glod5, Gm10163, Gm1123, Gm13015, Gm16574, Gm28661, Grik5, Gstm7, Gstz1, Hdac11, Hdac5, Hectd3, Hepacam, Hgfac, Hid1, Hpn, Htr4, Ier2,
Igdcc4, Il17re, Il1rl2, Iqank1, Itsn1, Kcnq1, Khk, Klb, Klhdc7a, Kyat1, Lix1, Lmntd2, Lrpap1, Lrrc61, Mab21l4, Mageh1, Metap1d, Mgst1, Mkx, Mmab, Mnx1, Mvk, Naaa, Naaladl1, Naprt,
Nat8f3, Ndrg3, Neu3, Ngef, Nmnat3, Nnt, Npy1r, Nr1d1, Nr1d2, Nr1h3, Nr5a2, Nrap, Nynrin, Oat, Osbpl6, Pbld2, Pcdh17, Pcsk4, Pcx, Pdcd4, Pdgfd, Pdzk1ip1, Peli2, Pgap3, Pla2g5,
Plcd1, Plch2, Plscr2, Pm20d1, Polg2, Ppard, Ppp1r1b, Ppp1r9a, Ppt2, Pradc1, Prkcz, Prlr, Prss8, Ptpru, Pycr3, Qdpr, Rasd2, Rasl2-9, Reep6, Reg4, Rims4, Rnf212, RP23-313J14.7, Rpl11, Rpl31-ps8,
Rps4l, Sardh, Scml2, Scml4, Scnn1a, Sec16b, Selenom, Selenoo, Sema5a, Sepsecs, Serpinb1c, Sfxn5, Shmt1, Shpk, Slc1a1, Slc1a5, Slc20a1, Slc25a34, Slc25a42, Slc26a2, Slc2a5, Slc35e3, Slc36a1, Slc37a2, Slc37a4,
Slc4a4, Slc6a4, Slc9a8, Sned1, Sphk2, St8sia5, Stk26, Sun2, Synpo, Sytl1, Tagap, Tbc1d2, Tbc1d24, Tceal8, Tcta, Tef, Thnsl2, Tldc2, Tle5, Tmc8, Tmem25, Tmem35a, Tmem53, Tmem8b, Tnip1,
Tnni1, Trak1, Trpt1, Tspan33, Ttc36, Ttll10, Ttll6, Txndc16, Tymp, Ugt2b35, Vsig2, Vstm5, Wnt8b, Yif1b, Zfand2b, Zfp454, Zfp512b, Zfp623, Zfp677, Zfp707, Zfp775, Zfp783, Zfyve21, Znhit3, Zp2
